Organism: Homo sapiens
Source: BioGRID ORCS
Library: Human CRISPR Library v.1.1 (CRISPRn, knockout, Cas9)
Format: Pool, negative selection
Genes scored: 17995
Analysis: BAGEL
Hit criterion: Score.1 (Bayes Factor) > 0.0
Study: Behan FM (2019), PMID 30971826

Hits (1480):
PPIA NPIPA5 USP17L5 RPS7 RPL21 DNM2 RCC1 NAA15 GTPBP4 GPN2 RPS3 RPS21 DTYMK ESPL1 EFTUD2 TUBG1 CPSF3 RPS4X RPS15 SNRPD1 RPL8 ALG1 DAD1 GTF2E1 STX5
DARS1 HARS1 SF3B4 MDN1 TRAPPC8 RPL30 MFAP1 LSM5 ERCC3 VPS25 RPA3 PRELID3B RPS11 NUF2 SNRPB2 RPS16 GSPT1 YJU2 ACTR10 LTO1 MED4 WDR33 VCP UBL5 UBE2I
TRNT1 TOP2A THOC2 SRSF3 SRP54 SRP19 SPC25 SOD1 SNRPG SNRPF SNRPE SNRPD3 SNRPA1 SMU1 SF3B5 SF3B3 SF3B6 SBDS SARS1 SACM1L RUVBL2 RTF2 RRM1 RPS29 RPS28
RPS23 RPS19 RPL5 RPL37A RPL34 RPL31 RPL18A RPL15 RPL13 RPA1 RGPD6 RGPD2 RBMX RANGAP1 RAN PSMB4 PSMB3 PSMA6 PSMA2 PRPF38A PRPF31 PRPF19 POLR3B POLR2B POLR2A
PLK1 PCNA NUTF2 NSF SNU13 NEDD8 NARS1 MED6 MAD2L1 LSM3 LSM2 KIF23 KIF11 H2BC15 H2BC7 H2BC3 GTF2B GINS2 FAM86B1 ERH EIF1AX DTL DHDDS DBR1 CSE1L
CDC23 CCT3 BCL2L2-PABPN1 BANF1 AURKB ATP6V1C1 ATP6V1B2 ATP6V0D1 ATP6V0C ANAPC1 ABCE1 UBA52 XAB2 RPAP1 PSMD11 ATP6V1A RPL3 NIP7 LRR1 DDX56 PHB2 XRCC6 PSMA1 CDK1 RPL19
RPS8 PSMA3 RPL7 YRDC RPL6 ADAR RPL23A GINS4 PHB1 SPC24 RPL11 HINFP TRAPPC3 RBM14 HNRNPK ABCB7 CCT8 EIF3B NUBP1 SMG6 COPB2 PGGT1B LONP1 POLR2K HMGCS1
TMED10 POLR2G PMF1 ANAPC10 RPS12 NSL1 MCM3AP RACK1 SART3 CDC37 FARSB IARS1 BCAS2 EEF2 MARS1 GGPS1 SEC61G ALDOA IMP3 RPL10A CFAP298 EGFR RPS13 RPL36 DYNC1I2
DDX54 METTL16 SNW1 SEC23IP BIRC5 YARS1 OGDH UBE2M MED14 HNRNPL NVL MED20 GNL3 DDX47 ATR RFC5 POLR2C PSMG4 NIFK DDOST SF1 GPN1 SF3A3 SRSF1 ELL
RACGAP1 NAPA MIS12 POLR2F GTF2E2 PPIL2 PAFAH1B1 PSMC4 SMC5 SDAD1 CARS1 CTDP1 INTS11 RPA2 PREB KIF18A RPL17 POLR1F ISCU KAT8 SNAPC3 RSL1D1 CTCF CDC16 SNUPN
QARS1 GPX4 ACTR2 CCT6A ARL2 POLR3K POLR3A MED31 PSMA5 COPB1 TUBGCP4 PRPF8 RPS20 NCBP2 POLR3F GMPPB TCP1 ORC6 SPCS3 LSM7 HAUS6 TUT1 DONSON ATP6V1E1 RBM17
CKAP5 PSMC6 PKMYT1 FBXO5 UPF2 CCNH WDR74 POLD1 TTC27 CDK7 CIAO3 PUF60 HEATR1 WDR43 SF3B2 TONSL VPS28 PSMD6 PRELID1 U2AF1 EIF3CL RBMXL1 SYMPK PGD PRPF4
SEC61A1 MAT2A TRMT112 KRTAP5-10 PSMD3 PPAN RPS27A USP18 SNRNP25 RPL22 CDC27 ARIH1 EEF1A1 LCE1E CENPC RIOK2 BRF2 ACTL6A CLP1 CNOT3 NAA38 CHAF1B PSMA4 RPLP0 CDK9
BUB3 RPL27A RHEB SMC6 RPL24 MAK16 RPF2 GINS1 GUK1 PPP1R12A TXNL4B RPL23 SUPT16H PRIM1 MCM7 NUP160 PSMA7 RRN3 CHMP2A CENPN SPDL1 RPL32 CAPZB CDC42 SLU7
SNAPC1 COPS5 THOC7 TAF6 PTPN23 LSM4 ALG1L1P UBR4 CENPM NOP56 RPS14 RPS5 SSU72 CDT1 NRF1 SS18L2 RBX1 EIF4A3 PPP1R7 NUP133 CENPW PRC1 PPIL4 DDB1 WDR7
MED29 GRB2 USP39 FIS1 FNTA SRSF7 MCPH1 UBTF WDR75 MZT1 ICE2 MCM2 CENPA RBBP4 EIF3I SUPT5H PTPN11 MPHOSPH10 CCNK NUP93 KIN STAMBP UBA2 AARS1 PSMB5
LUC7L3 USPL1 GARS1 POLR2H ELOB ECD KARS1 RPSA MYC TRAPPC2 SRSF2 LARS1 MED22 TARS1 TSG101 TOMM22 MCM6 UTP11 MED11 EIF3A EIF2B2 SNRPB SF3B1 DUT TSLIG1
KPNB1 UPF1 TXNL4A TSR2 UTP6 CRCP RPL26 PAM16 USP5 ATP1A1 PSMB2 MED27 H2BC9 COPA PFDN2 TICRR CHEK1 WDR1 RPL7L1 TRAPPC11 EIF2B4 NUDT21 INCENP HAUS5 DDX20
UBE2N THOC1 HAUS1 HJURP ALG2 ILF3 INTS6 NUP155 RINT1 UXT CHAF1A ARMC7 ALG11 VIRMA VARS1 KCMF1 INTS4 PCID2 KANSL2 HAUS3 DKC1 NOP16 RPS24 TOP3A CDC7
CRNKL1 INTS9 TUBA1B RPL18 CINP SNAPC4 EIF3D TBCB NAA50 NEDD1 NSMCE2 SDE2 TRAPPC1 H2AC14 TOP1 TANGO6 SPOUT1 TPR POLR2E UROD SNRPD2 SIN3A COPS6 EXOSC6 EXOSC3
RPL38 PPP1CB COPZ1 U2AF2 RAE1 NUP88 SNF8 CDC123 UBB GTF2F2 NRDE2 POLR2I RPS9 PSMD14 SLC4A7 RPLP1 BUD23 MVK NPLOC4 MTREX C19orf53 BUB1 RCL1 PHAX HNRNPM
GTF2H2C RAC1 WARS1 POLR2L COPE SNRNP27 DHX36 SMC1A RPL13A IGBP1 PWP2 ERCC6-PGBD3 TMA7 PSMD4 RUVBL1 CPSF2 DCP2 COPS8 EXOSC2 EIF2S3 HYPK EXOSC7 AP2M1 POTEM NRBP1
SRBD1 WDR70 LAS1L GEMIN5 BNIP1 U2SURP SEC13 THOC5 CWC22 CSTF3 NAPG POLR1C MRPL34 PPA1 COPG1 NOL9 PRPF40A WDR77 RABGGTB DHX9 CDC5L ANKLE2 ILF2 DNAJA3 UTP4
XRN2 PSMB7 DDX59 PDRG1 PSMG3 H2BC21 DSN1 GTF2A2 POLR2D SRP9 HAUS7 WDR82 RBM8A DDX10 DHX15 UTP15 MED30 NSMCE1 AAMP ATP6V1G1 CMPK1 PRPF38B GBF1 POLE2 CLSPN
RSL24D1 SLF1 OGT SAE1 CCT7 RPL14 RPL4 AQR H2BC4 PPP1R8 PSMC5 PDCD7 RARS1 WDR18 SSRP1 ACSL3 SNRNP70 UTP20 EIF2B5 NUP85 HAUS2 SMC3 SCFD1 RAD51 FCF1
CDK11A EXOSC4 ARCN1 LUC7L2 RFC3 NCAPG EIF1AD SUPT6H YBX1 PPP1R11 POLA2 TUBA1C LIN52 RRM2 YAE1 HAUS4 RPL12 PMF1-BGLAP WDR3 PPP4C NAA25 MCM4 NCBP1 POLR2M EIF3F
METTL14 CDC73 UBA1 SAR1A RPP38 ADSL PSMD12 RRP15 DHX37 RRP1 MASTL GGTLC2 ABCF1 BET1 RRP9 EIF4E THAP1 TBCA HCFC1 ERCC2 RBM25 COG3 TOPBP1 SF3A1 GMNN
TIMM44 HMGCR SMC4 XRCC5 ATXN10 UTP25 SAFB FBXW11 MIX23 POLR3C PPP1R10 POMP CCDC38 MAD2L2 EFL1 BOLA3 COPS2 RBM19 THOC3 DNAJC9 WTAP CHMP6 DDX39B ZC3H8 CLNS1A
ATP6V1D PDCD11 SF3A2 HSPE1 DHX16 PSMD2 EMC7 CSNK2B PSMD1 RBM22 NAT10 PRMT5 AHCTF1 BRF1 RPL36A NOL10 EIF2B3 MCM3 RPL35 POLR1B RFC4 H2AC16 ATP6V1H 729574 ANAPC2
DHFR2 PABPN1 FAM32A WDR12 GTF3A MED28 SNAPC2 CNOT1 WDR25 TTC1 DDX18 YJU2B H3C13 AP2S1 H2AC15 RNPS1 ACTR3 NUDT4 PSMC3 MAP3K7 BYSL USP10 SETD1A TUBB DMAP1
PSMB6 ATP6V0E1 GEMIN4 XRN1 UBE2H RAD21 ELOC RAB1A NUS1 TERF1 NMD3 UBE2D3 PRMT1 HTATSF1 DR1 ALG10 NPAT SRCAP YWHAZ RPS6 KRTAP5-6 CDC45 RPS18 MCM10 TIMM13
MTBP ENY2 TUBGCP2 PSMD7 DYNC1H1 NUP205 SAP30BP CCT2 ATP6AP2 LYRM4 DHFR OIP5 PLRG1 RBBP6 ANAPC4 EIF5 LSM6 SAP18 RNF113A RRP7A ZPR1 LAMTOR3 RPS10 RABGGTA CCT5
CCT4 TXN POLA1 FARSA NLE1 SEM1 ISY1 IFITM3 BORA CHMP7 FECH SP110 THAP5 GGTLC1 TFIP11 RIOK1 NUBP2 KIF14 DUXA RPAP2 NSA2 MED17 ALG10B NHP2 UBIAD1
TAF13 RAD51C PGAM4 EIF5A GTF2F1 INTS2 IK RPS2 PSMD13 VMP1 COG8 UFC1 ZNF207 RRP12 EIF2S1 APIP PRPF6 TM9SF3 TFRC MT1E MIA2 CPSF6 RAB10 NOC2L NELFCD
GTF2A1 CDC20 MPI DCTN5 TUBGCP3 STRAP LTV1 PES1 BNIP3 BRD4 TAF12 CENPE BANP WDR55 RPL7A TAF10 PYROXD1 FDX2 POTEI ZBTB35 SKIC8 DHPS BUD31 TIMM9 MAX
GOLGA6A POLE PMPCA IMP4 GABPA GPHRA SMARCAL1 MRPS21 BOP1 UBE2NL DNAJC17 MED12 SNAPC5 URI1 TTK SGO1 MCM5 RNPC3 BRIX1 PIK3R4 GEMIN7 LCE1A EAF1 ZMAT2 TP53RK
YKT6 SNRNP200 HNRNPC FAR2 URB2 MBD3L3 NUP54 RPLP2 RNGTT USP1 SUCLA2 AFG3L2 PFDN6 SFPQ EIF1 SBNO1 ZBTB11 ARPP19 NUP214 ADSS2 ATP6V1F STX18 GPS1 SAMM50 ICE1
WBP1 SUGP1 NAE1 RFT1 HMGN2 FTSJ3 ISG20L2 SPCS2 BTAF1 DDX51 WDR5 ACTR6 LLPH ZNF98 RAB18 RMP64 POLD2 POLR3E TTC19 UTP18 BMS1 TBCD RPAP3 RAMAC DHX8
TARDBP NOP10 ZRSR2 WEE1 PELO LCE2A INTS7 POTEJ KRTAP5-11 INTS3 ZNF730 UBE2L3 DDX42 SNAP23 FMC1-LUC7L2 RPP21 RRS1 RPN2 OPA1 ZNF830 SKP2 KIF4A SDHC PRPF18 PAK1IP1
HSPA8 ZWINT UNC50 LSG1 CHERP PTTG1 FBL H2AC17 MIS18BP1 EWSR1 DCTN6 TINF2 ZNF407 ZNG1A PGAM1 RPS15A CD86 H3-4 TAF1 PCBP1 SRP72 RFC2 CTR9 ATP6AP1 CACTIN
PSMG1 TMEM183A CHCHD4 POLD3 GTF3C1 SMG5 PCBP2 GNL2 TNPO3 GTF2H2 FKBP1A CYB5R4 SENP6 RPL27 UBE2G2 NOM1 MPPE1 MCTS1 CIAO2B TIPIN POTEG PLK4 SRRT MED19 MED21
DDX46 TRAPPC5 TFDP1 ACTG1 NACA CMTR1 URB1 GSDMA INO80 GPN3 ZCCHC9 BUB1B TRAIP H2BC13 FCGR1BP PFDN1 KNTC1 EIF6 PSMB1 MMS22L HAUS8 UBAP1 H2BC11 RTRAF NSMCE3
C12orf75 CEP55 MRPS18C TAF8 DDX49 AK6 TBC1D3F MED7 CDK2 CRKL RPL35A DDX41 GTF2H4 DDX24 RPN1 INTS8 AMD1 ARL8B PSTK FAU TMA16 GEMIN6 UBA3 PKM FSAF1
POM121C NUP43 CCAR1 DDX5 SRPRA CTDNEP1 EIF2S2 CEBPZ TEX10 EXOC1 TRRAP CFL1 ATP5F1C POP1 SSX4 ERVW-1 ARF4 GFPT1 LCE2D SVBP CHCHD3 NDOR1 MEPCE DDX27 AATF
NDC80 TSR1 TUBGCP6 MPHOSPH8 UQCRQ DENR CLDN24 RAD17 SLC39A7 GET1 ARPC4 COX20 CYP3A43 PNPT1 RRAGA HSCB EIF3C NSFL1C KRTAP5-7 MSL1 ZMAT5 MED26 SMS NUP62 HIBCH
VPS4B KRTAP5-1 RNASEK SKA1 TRAPPC2L AFG2A UFD1 SKA2 PPP2R2A FAM86C1P SURF4 RBM39 YIPF5 MARK2 CTAG1B KRTAP5-8 DCTN2 CPSF1 TIMELESS GRPEL1 TOE1 GOSR2 RPL37 NDUFAF2 ALG14
MRPS14 NDUFB9 EIF3E ATP2A2 CIAPIN1 TPI1 MRPL57 TXNRD1 KNL1 NHLRC2 NCAPG2 NFYC LIAS DSCR4 RPE CHMP4B HNRNPH1 UBE2V1 LCE1F COPS3 PPIL1 PGK1 SMC2 SSB RBBP5
EIF3G RNMT TRIM49D1 OSGEP ZCRB1 SMARCE1 EEF1B2 EIF3M DAP3 PPP3CB BCCIP CRIPTO H2BC8 ELAC2 EXOSC1 ECT2 LIN9 PMPCB TRAPPC13 SNRNP40 MTOR ANAPC5 SLBP SYF2 DOHH
ANKRD36 PDPK1 FAM25A FNBP4 KRTAP9-4 NGDN ZNF181 TOMM40 PSMC1 SFSWAP ANAPC11 SPRTN EXOSC5 AP1S2 VCY PLG NCKAP1 ABT1 MAGOH FRG2C GTF2H1 RPS25 NSMCE4A SKP1 SLC35A1
NOC4L POLR1D PAICS PARD6B CENPL HDAC3 WDR48 ORC1 VTI1B DDX23 CENPI CHMP3 KRTAP12-4 TUBG2 RBMX2 THAP12 TOR1AIP2 SON SCGB1C1 PHF5A CCDC12 IKBKG PNN PRAMEF22 PLGLB2
YWHAE MRPL54 TUBGCP5 LCE2B BARD1 RPRD1A ALYREF UGP2 CAB39 IDI1 KANSL1 ANGPTL5 DELEC1 NUFIP1 FTH1 EIF4E2 TMED2 DCTN4 NRBF2 DNAJC8 CENATAC CTNNBL1 PALS2 ARHGAP11A SMNDC1
EGR2 INTS10 KCTD9 TLK2 PICALM CHD4 RPF1 VBP1 TAF2 SLC7A6OS AKR1B15 PELP1 ATP6V0B H4C11 YARS2 INTS1 COQ2 NCAPH2 ELF2 CD3D SPDYE1 WDR36 CFAP20 PLA2G10 NDC1
GABARAP PRAMEF6 IER3IP1 CCNC ATRIP MRPS5 CNOT7 TRMT5 COX17 INO80B MRPL36 NMI TRPM7 MTIF3 MED10 MATR3 NUCLEOLIN SART1 UBE2J1 MED16 SSX2 PNISR PPP2R1A TPT1 EIF4A1
LMOD1 NBAS KRTAP4-7 DSTN IL31RA MYH9 GAK METTL15 TBCC OTOP1 YTHDF2 PARL TGS1 RFC1 NDUFB3 SINHCAF CDC6 ING3 POGLUT2 SLC25A33 PISD KLF16 GTF2H3 VHL NDUFAB1
BACC1 MRPL45 ATP5MGL CSTF1 TAF1A DYDC1 AURKA SLC25A3 PYURF HSPA5 GPKOW IL36R DDX11 EXOSC8 RBM42 ARGLU1 C3orf38 GTF3C2 PGBD3 RNF103-CHMP3 H2AB1 AKIRIN2 TRMT11 ST3GAL1 RAB1B
GTF2A1L ZC3H13 ZNF285 ZNF585B GET3 PRKRA DLD NUP50 CDCA8 ARPC1A RPP14 ARHGEF7 MED9 FUBP1 TRAF2 NOL7 TAF1B CTAGE9 MRPL28 MKLN1 LSM11 AFG2B KRR1 H2AJ CCDC93
TELO2 IQCB1 RPL36AL RAD52 PDCL2 CLTC RPP25L DHX38 METAP2 CCDC107 PWP1 POLR1H NKAP IFNL2 CELSR2 GBE1 MRPL11 EPRS1 TTI1 FAM168A RBBP8 ATP5MG ZRANB2 KRTAP4-11 ZNF69
SKA3 NUDC SUDS3 TAS2R46 GMPS ADD3 ATP23 FAM91A1 PA2G4 ERCC6L AZI2 CBX3 DDX52 DNAAF10 SRP68 MED18 PDE6H VPS41 MTPAP NCOA6 LIMS1 INTS15 HGS NOL6 RSPH9
ESS2 FIP1L1 RPP40 RAB5A TYMS COG4 DPY30 SRSF10 HNRNPU DNM1L INTS14 KDELR2 SHQ1 SMARCA5 SNRNP35 NELFB ARL5A HEPN1 RPL28 DERL1 CENPT RDM1 INTS5 IPO9 ISCA2
KRTAP19-6 HIKESHI DDX6 SPNS1 MRTO4

Screen: Cell-essential genes in SCC-9
Genes with a Scaled Bayesian Factor (BF) greater than 0 were identified as fitness genes (hits) for this cell line in this CRISPR screen. The modified BAGEL analysis computed gene-level BFs by the sgRNAs by averaging them instead of summing them. A 5% FDR threshold was used.
Cells: SCC-9 (Cancer Cell Line)
Setup: Timecourse, 14 Days
Phenotype: cell proliferation
